Experiment: TFAP2C KD MOUSE GSE10175 CREEDSID GENE 1498 UP
Species: Mus musculus (genes given as human orthologs)
Database: ChEA3 benchmark signatures
Content: genes that go up after a single transcription factor is knocked out, knocked down or overexpressed (GEO study)

Genes (180):
ACAT2, ACTA2, ACTG1, ACTG2, ADIPOQ, AHSP, ALAD, ALDH1A2, ALOX12B, ANXA1, ANXA2, ANXA3, ANXA8, AQP8, ATP1B1, ATP5PF, ATP6AP1, ATP6AP2, ATP6V1G1, B2M, BAMBI, BEX1, BNIP3, C1QBP, C3,
CALM2, CDC50B, CDH1, CDKN3, CMPK1, CNFN, CNN1, CNN3, COX5B, COX6A1, CRABP1, CRABP2, CTSB, CUZD1, CYC1, DDX3Y, DEGS1, DGAT2, DMKN, EFEMP1, EGLN3, EIF3K, ELMOD1, ELOVL1, EMB,
ERRFI1, EVPL, F3, FAU, FDPS, FETUB, FGFBP1, FOS, GAPDH, GNG12, GNG4, GPX3, GSTA4, GSTO1, GUCA2B, H2BC13, H2BC4, HACL2, HADH, HAVCR1, HEBP1, HOPX, HSD11B1, HSD11B2, HSPB1,
HTRA1, IER3, IFI30, IGFBP2, KIF21A, KLK1, KRT1, KRT10, KRT15, KRT18, KRT19, KRT4, KRT6A, KRT77, KRT8, KRTDAP, LAD1, LCE3C, LGALSL, MAL, MBOAT2, MCFD2, MDH2, MID1IP1, MKNK2,
MPZL2, MT2A, MYL9, NAPSA, NDUFA13, NFKBIA, NIBAN2, NOP10, ODC1, ORM1, PCBP1, PFN1, PIGQ, PLS3, PNP, PPL, PPP1R3B, PRAP1, PSAPL1, PSCA, PTMA, PTN, RAB9A, RBBP7, RGCC,
RNF149, RNF39, RPL10, RPL12, RPL23, RPL23A, RPL26, RPL27A, RPL3, RPL37A, RPL8, RPL9, RPS11, RPS17, RPS18, RPS2, RPS26, RPS28, RPS29, RPSA, S100A11, S100A6, SAR1B, SCEL, SDC4,
SDR16C6P, SFRP4, SFTPD, SGK1, SGMS2, SLC2A1, SLC2A3, SMAGP, SPINT2, SPP1, SPRR3, SQLE, SRGN, SULT1D1P, TACSTD2, TAGLN, TFPI2, TGFB2, TGM2, TLCD3A, TMA7, TMEM41A, TMSB4X, TNNI1, TPM2,
TRIM2, UBA52, UQCRC2, VDAC1, VGLL3
